Organism: Homo sapiens
Source: Harmonizome dataset Carcinogenome Chemical Perturbation Carcinogenicity Signatures
Set type: small molecule perturbation
Association: gene-small molecule perturbation associations by differential expression of gene following small molecule perturbation
Measurement: gene expression by L1000 assay

Increased expression (8):
- IKZF1 (IKAROS family zinc finger 1)
- TIPARP (TCDD inducible poly(ADP-ribose) polymerase)
- RSF1 (remodeling and spacing factor 1)
- CLNS1A (chloride nucleotide-sensitive channel 1A)
- NUDT9 (nudix hydrolase 9)
- AAMDC (adipogenesis associated Mth938 domain containing)
- ALG8 (ALG8 alpha-1,3-glucosyltransferase)
- CCR7 (C-C motif chemokine receptor 7)

Decreased expression (9):
- HEATR1 (HEAT repeat containing 1)
- IARS2 (isoleucyl-tRNA synthetase 2, mitochondrial)
- VDAC1 (voltage dependent anion channel 1)
- PDZD2 (PDZ domain containing 2)
- MBNL2 (muscleblind like splicing regulator 2)
- IL17RB (interleukin 17 receptor B)
- FZD8 (frizzled class receptor 8)
- MAFF (MAF bZIP transcription factor F)
- SPINK1 (serine peptidase inhibitor Kazal type 1)

Gene list: CRCGN015_HEPG2_48H:F11
cyclohexylamine.hcl 33.82 um perturbation at 48 h in HEPG2 (Carcinogenome)
